CPC006 HEPG2 6H-BRD-K56411643-10.0
Homo sapiens, Enrichr library LINCS L1000 Chem Pert

Set type: genes differentially expressed after treatment with a drug or compound
Resource: https://clue.io/

Up-regulated or higher (65):
AASS, ABCB4, ABCD3, ADH5, AKAP13, ARHGAP19, ARHGEF12, BCR, BRD3OS, C5, CAPN10, CCDC30, CCL25, CCND2, COL1A1, CTRB2, CYLD, DICER1, FBXO11, FBXO21, GUF1, HIGD2A, HOMER2, HSPA1L, HSPH1,
HTR5A, HUS1, IFNGR1, IGLV6-57, INF2, KBTBD11, KCNK5, KDM4A, LOC145678, MAB21L1, MARCKS, MARS1, MELK, MPP3, NCAPD2, NOX4, NPR1, NR0B1, NR0B2, NR3C1, NR4A2, NSUN6, PHGDH, PTK2B, PTMA,
PTPRJ, RPAIN, SIRT3, SMC1A, SMYD3, TBC1D1, TBX10, TCP10L3, TFCP2, TGFB2, TJAP1, UMPS, ZC3H7B, ZNF821, ZNF83

Down-regulated or lower (81):
AKAP6 AKAP9 AKTIP ANXA11 AOAH APOE ARHGAP25 ARIH2 ARPC2 ARPP19 ARTN ASCL1 ASS1 ATP6V0A2 ATXN7L1 B3GNT3 BABAM2 BCL7A BEND5 CA4 CACNB1 CALML5 CAPRIN2 CARMIL1 CASKIN2
CCL19 CCT8 CDK1 CHKA CHL1 CLPP CMPK1 COG7 COPE COPS8 CPNE3 CRB1 CRYZ CTTN CYFIP2 DAXX DENR DNAJC24 DPP6 EMX1 ERG EVA1B FBN1 FERMT2 FPGT
FYN GABRA4 GFI1B GM2A GNG5 HAND2 HDAC6 HIKESHI ICAM3 IGFBP1 JADE2 KAZN KIF17 LAMB1 LBR LDLR NOP14-AS1 NPEPL1 NRSN2 PARP1 PLEKHH3 PRKACA RMC1 RXYLT1 SATB1
SCP2 SESN1 SPAG1 TGFB1 TNFRSF21 WNT6
